Organism: Homo sapiens
Source: Enrichr library LINCS L1000 Chem Pert
Set type: genes differentially expressed after treatment with a drug or compound
Resource: https://clue.io/

Up-regulated or higher (17):
ACTL7A, ADH5, ALDH3B1, CCNC, IDH2, IDUA, NAV2, NQO2, NR2E3, PPP1R14B, PTK2B, RIMS2, S100A13, SLC38A6, SNAPC3, SPPL2B, SRC

Down-regulated or lower (17):
SPEN, IL16, NRF1, ASAP2, CHD8, BMP3, HOXA10, ZSCAN16, ARHGAP25, DSG2, P4HTM, ARFRP1, ARHGAP28, HADHB, NCK2, ZSCAN12, ADCY2

Gene set: CPC013 PC3 6H-BRD-K03122949-10.0
